Setdb1 C2C12 myoblast cell line knockdown GSE70069
Mus musculus, Enrichr library RNA-Seq Disease Gene and Drug Signatures from GEO

Study: GSE70069
Set type: genes differentially expressed between conditions of a GEO RNA-seq study
Resource: http://www.ncbi.nlm.nih.gov/geo/

Up-regulated or higher (498):
Msn, Tagln, Zzef1, Dnaaf9, Tpm1, Calr, Dync1h1, Map1b, Nacc2, Mical2, Mcam, Inhba, Ak1, Eif4a-ps4, Tns3, Ccl2, Lamb2, Itga3, Prg4, Serpinb6a, Mfn2, Sat1, Tmbim1, Rassf1, Ptms,
Kctd11, Tnc, Fgd3, Dmpk, Zmiz1, Zbtb38, Ice1, Ppic, Wipi1, Phldb1, Sptbn1, H1f2, Lpin3, Fscn1, Serpine1, Stmn2, Iffo2, Ostf1, Atf5, Mtpn, Snd1, Lima1, Plec, Sec61a1, Pdia6,
Qsox1, Ttyh2, Cars1, Ptprk, Itga5, Vgll3, Cavin3, Lmod1, Furin, Pdcd6ip, Pde4dip, Hr, Rab3gap1, Vegfa, Copa, Asb5, Lamb3, Anxa3, Adgrg1, Psme2, Rnft1, R3hcc1, Pdgfrb, Arpc5, Klc1,
Nabp1, Postn, Sorcs2, Prkar1a, Plau, Ier5, Chd3, Hspg2, Plekhg2, Igfbp7, Cttn, Pfn1, Cfl1, Map3k20, Slc2a1, Myadm, Stat3, Loxl1, Hacd1, Hspb1, Foxn1, Skil, Nradd, Tubb3, Phlda3,
Rnase4, Sbno2, Fkbp10, Ehbp1l1, Rcor1, Msmo1, Prr13, Chfr, Ier3, Cald1, Loxl2, Flna, Kif1c, Lrp1, Adgrg3, Actb, Fbn1, Calm1, Shc1, Pdgfa, Palld, Edem1, Gnb2, Trim35, Slc38a6,
H2bc4, Basp1, Fblim1, Nfkb2, Ddr1, Pkp2, Timp3, Arhgap23, Nbl1, Btg2, Ldlr, Ccn1, Srp54a, Emd, Nme2, Cnn2, Gadd45g, Zfand3, Vim, Apol10b, Ctnnd1, Anxa6, Add1, App, F3,
Eml1, Piezo1, Atosb, Crip1, Trpv2, Tln1, Shisa5, Cbr2, Bhlhe40, Atg9b, Tagln2, Slc4a7, Copg1, Blcap, Aff1, Cotl1, H3f3b, Noct, Myl6, C1qtnf6, Prdx1, Tmsb10, Pmm1, Srp54b, Slc20a1,
Ccng1, Fbxo32, Cfap43, Adgre5, Col4a1, Cttnbp2nl, Sqstm1, Dglucy, Phldb2, Smtn, Tmem43, Col5a1, Sdc1, Myl12a, Sema7a, Msrb3, Rsu1, Prune2, Bcar1, Ano6, Map6, Rras, Ecm1, Tubb6, Micall1,
Wdr1, Rrbp1, Htra1, Ilk, Cul7, Adam12, Arl8a, Fkbp1a, Frmd8, Tob1, Bag2, Picalm, Mmp14, Cd80, Ctnna1, Tns2, Col1a1, Sqle, Pdlim5, Hspa1b, Acta2, Nadk, Gm7809, Mob3a, Cct8,
Ptgs2, Riok3, Tbrg1, Ldb3, Hk1, Nfe2l1, Cspg4, Anxa1, Col5a2, Plxnb2, Eda2r, Vasp, Lmna, Cap1, Fam91a1, Tnk2, Oat, Kdm5b, Actn1, Ifrd1, Cstb, Tmbim6, Plekha2, Bmp1, 9930111J21Rik2,
Tuba1a, Ankrd1, Myh9, Emilin1, Col6a1, Zwint, Sdc3, Tmx3, Denr, Plaur, Krt8, Cdkn1a, Wls, Unc5b, Tns1, Tpm4, Slc4a2, Dhcr24, Arhgap31, Tnfrsf10b, Map7d1, Vdr, Tsc22d1, Prepl, Ccni,
Rab2a, Sgk1, Tgfb1i1, Lox, Kdelr3, Pdcl3, Rbms1, Sparc, Ulk2, Hmgcs1, Gabarap, Sri, Dag1, Itgav, Pls3, Lsp1, Carhsp1, P4hb, Clic1, Wnk1, Loxl4, Adam8, Rock2, Itgb1, Serinc3,
Degs1, Col4a2, Mcfd2, Sack1h, Map4k4, S100a6, Tbl1x, Ereg, Mvp, Cd9, Atp2a2, Syngr2, Fads3, Niban2, Nes, Csrp2, Axl, Map1a, Capn1, Fdps, Hip1r, P3h1, Rbfox2, Zyx, Sec23a,
Pdlim2, Fbln2, Ddb1, Col18a1, Gnas, Fstl1, Actr3, Capg, Cyb5r3, Pitpna, Tspo, Vcl, Plk2, H1f0, Serinc1, Pdgfb, Surf4, Acta1, Arfgap3, Clic4, Serp1, Gm10123, Prdx5, Atxn7l3b, Actr2,
Ostm1, Stk38l, P4ha2, Arf4, S100a11, Dstn, Prkar2a, Siral2, Gnai2, Atp8b2, P3h4, Trp53inp2, Pdpn, Crlf1, Iqgap1, Plcb3, Bgn, Lrp10, Col6a3, Sptan1, Kdm5a, Gdf15, Tmem70, Wwc2, Lasp1,
Serpinb9b, Epb41l3, Cd81, Prnp, Csf1, Itm2b, Ubc, Ncam1, Pbxip1, Litaf, Amotl2, Tnfrsf22, Cep170b, Clcf1, Sun2, Myl9, Tnrc18, Irf2bpl, Atf7ip, Capzb, Tpm2, Dpysl3, Acsbg1, Epha2, Anxa2,
Ptp4a3, Sh3kbp1, Tspyl1, Lama5, Ptprs, Fn1, Anxa8, Fermt2, Klf6, Tnfrsf23, Bicd2, Flnc, Ctsd, Abracl, Actr1a, Actg2, Spop, Dynlt3, Tmem63a, Src, Rnf6, Slc35f6, Actn4, Aacs, Akap12,
Fhl1, Prkci, Col5a3, Gsn, Ppib, Atp2b4, Gprc5a, Ccn2, Col7a1, Plod2, Esyt2, mt-Co2, Itgb3, Flnb, Cmpk1, Pkd1, Cast, Dr1, Fndc3b, Csrp1, Rtn4, Kdm1a, Arpc4, Col3a1, Glipr1,
Dbndd2, Myo1c, Jup, Anxa7, Cldn4, Itpripl2, Ccbe1, Rarg, Eno3, Rpl10-ps1, Timp1, Rusc2, Cnn1, Nid1, Mmd, Atp6v1a, Ppp1r18, Thbs1, Pdlim7, H13, Tmsb4x, Tpm3, Cltc, Angptl4, Krt80,
Cyp51, Mgat4b, Cdc42ep3, Cnot12, Mxd4, Acot7, Tgm2, Junb, Sun1, Colgalt1, Idi1, Bri3bp, Tapbp, Ifitm3, Csnk1d, Tpt1-ps3, Fhl2, Sidt2, Pttg1ip, Esyt1, Hmgcr, Lpp, Tnks2

Down-regulated or lower (498):
Csde1, Srsf2, Naa15, Prl2c2, Ptp4a2, Cip2a, Rps3a2, Hmgb2, Igfbp5, Ube2d3, Hmgb1, Ppp1r14b, mt-Nd2, Tmed7, Mcm4, Idh2, Metap2, Api5, Dars1, Ube2z, Cct4, Pcna-ps2, Hnrnph1, Spp1, Nucks1,
Rpl18a, Pa2g4, Eif4h, Rnf145, Hnrnpa3, Rangap1, Nuf2, Nolc1, Ubtf, Sf3a1, Rps7, Eif5a, Ckap5, Kpnb1, Nomo1, Nsd2, Rnf10, Ddx17, Dap, Chrna1, Anapc1, Nup50, Rpsa-ps10, Ppp1r15b, Mapk6,
Gm7336, Ssrp1, Rpl23a, Cacybp, Tpt1, Prdx6, Rps4x, Smarca4, Npm1, Ipo7, Ptbp1, Eef2, Megf10, Rbm3, Bub1b, Tfdp1, Dnmt1, Nucleolin, Nars1, Met, Ipo9, Gm5641, Smc1a, Slc25a4, Psme3,
H2az1, Rpl28, Polr2a, Rpl30, Ube2c, Nedd4, Ube2l3, Cnot6, Tab2, Tuba1b, Aco2, Cyp1b1, mt-Co1, Lars2, Col1a2, Gm28661, Ca13, Foxm1, H3f3a, Anp32b, Rpl7a, Nefl, Hnrnpm, Fkbp4, Fus,
Mob1a, Dhx15, Csnk2a1, Nsun2, Rtn3, Morf4l1, Mprip, Eif4g1, Rhoq, Ewsr1, Rpa1, Huwe1, Tomm20, Pbrm1, Hsp90ab1, Arl4c, Ywhae, Rps2-ps10, Ncaph2, Ankrd11, Prrc2c, Rps9, G3bp1, Thrap3, Rbbp4,
Strap, Caprin1, Rab10, Srsf7, Nono, Immt, Prl2c3, Eif3f, Hnrnpdl, Mlec, Anapc5, Atp6v1g1, Cct3, 9530068E07Rik, Nop56, Rpl37, Igfbp2, Anln, Mcm7, Hsp90aa1, Lig1, Gpc1, Pcdhgc3, Ly6e, Hnrnpl,
Ahnak, Galnt1, Rad21, Aebp1, Lmnb1, Qser1, Ilrun, Xpo1, Eef1b2, Thbs2, Ybx1, Arhgdia, Top2a, Cyc1, Mtap, Actg1, Scaf11, Gm15500, Hnrnpf, Rpl10-ps3, Eif3l, Odc1, Uba52rt, Clta, Gm10275,
Rpl4, Atp5f1c, Bltp2, Dbf4, mt-Nd1, Ftl1, Mapk1ip1l, Eef1a1, C1qbp, Ero1a, Rpl5, Stmn1, Nap1l1, Rps5, Cdk4, Rrm1, Nqo1, Peg3, Bclaf1, Sfpq, Nrp2, Prelid1, Rpsa, Mfap3l, Naca,
Txn1, Eif4b, Rrm2, Tcp1, Mtbp, Impdh2, Sh3glb1, Nup153, Selenot, Gapdh, Hmox1, Pkm, Eif1, Tmpo, Prrc2a, Parp1, Cct2, Ddx39b, Ncapd2, Cops2, Atad2, Calu, Tpi1, Tpr, Olfm1,
Hmga1b, Oxr1, Setdb1, Pcna, Rpl10a, Hspa4, Tra2b, Prmt1, Ivns1abp, Atp5f1a, Pacs2, Ap2b1, Cbx3, Stip1, Plxna1, Khdrbs1, Cnbp, Tnpo1, Rpl19, Gsta4, Rplp1, Mcm6, Oxct1, Ldha, Knstrn,
Rps6, Rpl31, Rps24, Cd109, Srrm2, Slc25a3, Gm9531, Ipo5, Ddx1, Hnrnpa1, Mcm3, Kif20a, Rpl3-ps1, Eif4e, Hif1a, Sf1, mt-Co3, Tubb4b, Nudc, Usp1, Ergic1, Rpl14, Srsf6, Gspt1, mt-Nd5,
Hmga2, Rps20, Ctnnb1, Sf3b2, Txndc5, Slc25a24, Topbp1, Ahcyl1, Tubb5, Ppp1cb, Rps23, Psmd2, Nras, Abce1, Hells, Mat2a, Atp5f1b, Pcbp2, Ccna2, Eno1, Vdac1, Ddx3x, Erbin, Khsrp, Ugcg,
Eno1b, Bzw1, Psmc3, Pitrm1, Fam120a, Mta1, Pacsin2, Zfp36l2, Nup205, Naa50, Hnrnpa2b1, Slc38a2, Prkar2b, Rps7-ps3, Serpinh1, Qki, Gm13394, Ahcyl, Ogdh, Rps16, Tcof1, Rpl7, Washc5, Hnrnpu, Uhrf1,
Fam111a, Prpf8, Rpl13, Gm15772, Srxn1, Cavin1, Rpl17, Rpl9, Cul1, Hsph1, Rpl27a, mt-Nd4, Rps15, Laptm4a, Ctsb, Nisch, Cnn3, Cdk1, Grem1, ADSS, Ppp2ca, Zfp91, Eif4a1, Srsf3, Cd63,
Hat1, Fmr1, Tardbp, Kif11, Bub1, Cct5, Pclaf, Hnrnpk, Rpl6, Rps18-ps6, Cbx5, Pvr, Eif2s3x, Pgam1, Rpl23, Prpf40a, Plaa, Deptor, Amd1, Ddx5, mt-Cytb, Ehd2, Mcm2, Tnrc6a, Gdi2,
Srsf1, Asap1, Ogn, Smc4, Prc1, Slc25a5, Nfic, St13, Hspa5, Hsp90b1, Cse1l, Eps8, Tulp4, Angptl2, Rps25, Myh10, Baz1b, Hnrnpd, Eif4g2, Ltbp1, Rab31, Gm4735, Fth1, Set, Aldoa,
Emp1, Ptges3, Smchd1, Neo1, Etf1, Hspa8, Dhx9, Larp1, Mcm5, Rbbp7, St3gal1, Pabpc4, Ddx21, Mrfap1, Tpx2, Rpl13a, Birc5, Rcc2, Ccnd1, Ranbp1, Smc3, Myo5a, Shmt2, Scd2, Rpn1,
Sumo2, Coro1c, Hspd1, Phgdh, Rplp0, Papola, Setd5, G6pdx, Lamc1, Rps3, Nop58, Cd44, Irs1, Mybbp1a, Skp1, Maoa, Hdlbp, Rad23b, Rack1, Aldh1l2, Smarcc1, Lars1, Pgk1, Slk, Ptma,
Rpl12, Hspa4l, Ran, Kpna2rt, Cnot9, Psat1, Eif3e, Serbp1, Rpl3, Hnrnpc, Ptp4a1, Rpl8, Tk1, GM20388, Gm15501, Nasp, Myef2, Kmt5a, Zfp106, Paics, Rpl11, Racgap1, Azin1, Dek, Trim28,
Hjurp, Rps14, Gm15459, Hspa9, Incenp, Cdv3, Btf3, Eif5, Snx5, Pabpc1, mt-Atp6, Txnrd1, Ppm1g, Hnrnpab, Rpl37a, Mast2, Rpn2, Supt16, Mki67, Cad, Smc2, Slc30a4, Ccnb1
